Organism: Rattus norvegicus
Source: Enrichr library TG GATES 2020
Set type: genes differentially expressed in rat or human cells and tissues after a compound
Resource: https://toxico.nibiohn.go.jp/english/

Genes (158):
Abhd1, Acaca, Acly, Acot1, Acot2, Acot4, Adgrg2, Adgrv1, Aig1, Aldh1a1, Als2cl, Amigo3, Angptl4, Ankh, Apol9a, Arfgap3, Armc9, Bckdk, Bcl2l1, Bcl6b, Bhlhe41, C2h1orf162, Capn5, Cldn10, Colq,
Cpt1a, Crat, Crot, Cstpp1, Cyfip2, Cyp2j4, Cyp4a1, Cyp4a3, Cyp7a1, Ddit3, Dynlt2b, Ech1, Eci1, Ehhadh, Eva1a, Exph5, Fabp12, Fasn, Fbxo46, Fcer1g, Fcgr3a, Fndc4, Gbp2, Gmppb, Golph3l,
Gstm3, Gtf3c3, Haus4, Hdhd3, Hmgn3, Hsdl2, Hycc2, Hyou1, Ifi35, Ifit2, Ifit3, Ildr2, Irf1, Irf7, Irf9, IRGM1, Irx1, Isg15, Itga7, Kank2, Klf2, Krt10, Lgals3bp, LOC100366216, LOC100910424,
LOC100910973, LOC102554796, LOC501038, Lrp5, Ly6e, Me3, MFAP1B, Mfsd2a, Mgat2, Mid1ip1, Ms4a6a, Mx1, Mx2, Myh10, Myo5b, Nat8f5, Nim1k, Nt5e, Nutf2, Oas1a, Osbpl11, Parp9, Pctp, Pdia4, Pdk1,
Pdzph1, Pex11a, Pklr, Plcxd2, Pmepa1, Polr3g, Ppara, Ppm1k, Ppm1l, Ppp1r10, Ppp1r3b, Prps2, Ptpn21, Rab30, Rangrf, Rasgef1b, Rcan2, Rdx, Rnf144a, RT1-S3, Rtn4rl1, S100b, Scn1b, Sec23b, Sec31a,
Serac1, Slc16a6, Slc20a2, Slc22a5, Slc25a10, Slc25a20, Slc26a1, Slc2a5, Slfn3, Slfn5, Sorl1, Stambpl1, Stat1, Stx5, Tbc1d31, Tceal9, Tfrc, Thrsp, Tkfc, Tmbim7, Tmed3, Tom1l2, Tsc22d1, Tstd3, Uba7,
Ube2l6, Usp18, Vbp1, Vcl, Vnn1, Vwa8, Zfp266, Zwint

Gene list: 9hr valproic acid
